Organism: Homo sapiens
Source: Enrichr library LINCS L1000 Chem Pert
Set type: genes differentially expressed after treatment with a drug or compound
Resource: https://clue.io/

Up-regulated or higher (69):
ADD3, ADGRE5, ALDH7A1, ALDOA, ARMCX2, ASMTL, ASS1, BEX4, BZW2, C14orf132, CDKN1B, CEMIP2, CHMP1B, CLEC11A, CRABP2, CSRP1, CTSL, CYP51A1, DEPTOR, DUSP4, DUSP6, DYNLT3, GLRX, GSTA4, HMGCR,
HMGCS1, IDH1, IDI1, IGFBP3, IMPA2, INSIG1, LDLR, LXN, MAGED1, ME2, MSMO1, MVP, NEU1, NFE2L2, PEG10, PFKM, PSME1, RETREG1, SCCPDH, SCD, SFRP1, SH2D1A, SLC16A6, SLC1A4, SLC24A3,
SLC26A2, SMPDL3A, SPON1, SQLE, SQOR, SQSTM1, TCEAL4, TENT5A, TIPARP, TMEM230, TMT1A, TPP1, TSPAN13, TXNIP, VAT1, VCAN, WIPI1, WWC3, YPEL5

Down-regulated or lower (53):
- AMIGO2 (adhesion molecule with Ig like domain 2)
- ANXA3 (annexin A3)
- AXL (AXL receptor tyrosine kinase)
- AZGP1 (alpha-2-glycoprotein 1, zinc-binding)
- BCL2L1 (BCL2 like 1)
- CCN1 (cellular communication network factor 1)
- CDKN2A (cyclin dependent kinase inhibitor 2A)
- CLPX (caseinolytic mitochondrial matrix peptidase chaperone subunit X)
- COL4A1 (collagen type IV alpha 1 chain)
- COL4A2 (collagen type IV alpha 2 chain)
- CTSC (cathepsin C)
- CXCL6 (C-X-C motif chemokine ligand 6)
- DSE (dermatan sulfate epimerase)
- ELK3 (ETS transcription factor ELK3)
- EPHA3 (EPH receptor A3)
- FOSL1 (FOS like 1, AP-1 transcription factor subunit)
- FSTL1 (follistatin like 1)
- GJA1 (gap junction protein alpha 1)
- HERC5 (HECT and RLD domain containing E3 ubiquitin protein ligase 5)
- HMGA2 (high mobility group AT-hook 2)
- ID1 (inhibitor of DNA binding 1)
- IGFBP7 (insulin like growth factor binding protein 7)
- KRT18 (keratin 18)
- KRT7 (keratin 7)
- LAMC2 (laminin subunit gamma 2)
- LAPTM5 (lysosomal protein transmembrane 5)
- MAP1B (microtubule associated protein 1B)
- MSH6 (mutS homolog 6)
- NTRK2 (neurotrophic receptor tyrosine kinase 2)
- P3H2 (prolyl 3-hydroxylase 2)
- PFKFB3 (6-phosphofructo-2-kinase/fructose-2,6-biphosphatase 3)
- PMP22 (peripheral myelin protein 22)
- PODXL (podocalyxin like)
- POLR2I (RNA polymerase II subunit I)
- RGS2 (regulator of G protein signaling 2)
- S100A2 (S100 calcium binding protein A2)
- SDC4 (syndecan 4)
- SEMA3C (semaphorin 3C)
- SORBS3 (sorbin and SH3 domain containing 3)
- TACSTD2 (tumor associated calcium signal transducer 2)
- TAGLN (transgelin)
- TCL1A (TCL1 family AKT coactivator A)
- TGFA (transforming growth factor alpha)
- TGFBI (transforming growth factor beta induced)
- TLR4 (toll like receptor 4)
- TM4SF1 (transmembrane 4 L six family member 1)
- TOP2A (DNA topoisomerase II alpha)
- TPM1 (tropomyosin 1)
- TUSC3 (tumor suppressor candidate 3)
- UGCG (UDP-glucose ceramide glucosyltransferase)
- YTHDF1 (YTH N6-methyladenosine RNA binding protein F1)
- ZFP36L1 (ZFP36 like 1 zinc finger CCCH-type)
- ZNF589 (zinc finger protein 589)

Gene set: LJP007 A375 24H-HG-9-91-01-10
